Organism: Homo sapiens
Source: Enrichr library L1000 Kinase and GPCR Perturbations
Set type: genes differentially expressed after knockdown, knockout, mutation or overexpression of the named gene
Resource: https://clue.io/

Up-regulated or higher (300):
RALGDS, CADM4, FBXW10B, MAN1B1, CHRNB3, IFNA2, TSSK1B, APOL5, FAM174B, PTPRJ, CSF1, INTS6, TNP2, RP2, TEX13A, PLA2G2E, GUCA1B, NFATC4, TTC22, POMT2, POFUT1, KIR2DS4, SSX7, GARNL3, ETV3,
APOOL, GPR75, PLA2R1, NEU2, RPS8, PKM, PAPOLB, TDRD1, NRG2, TREH, DOCK6, SPTLC3, CYLC1, ZNF507, HPS1, MZF1, GUCA1A, AKAP4, PRICKLE3, LRCH1, CSHL1, UBE2D4, DELEC1, VCX2, DRC4,
ST7, RBMXL2, GOLGA6A, EHMT1, CHRNA4, ATG4A, CEBPB, APOBEC3F, PDX1, GRTP1, LOC440792, GPR135, VPS50, VWA8, LGALS14, PCDHGA11, RUNDC3A, PRG3, PDIA2, KCNC4, ESRRA, GUCY1A2, YIPF6, TUBA8, KYAT1,
LPAL2, OR2H1, PLEKHH3, PSG11, PDE3A, RAB33B, NPY4R, MGAT5, LAMTOR2, PRDM9, NAA60, BBS9, BATF, OPRL1, FBXL8, TNXB, ZPR1P1, THRA, KIAA1654, UCP1, ERICH1, MBD5, OR7E156P, VDAC1, CDX4,
SP3P, KCND1, HS3ST1, MT1X, MED27, RFX1, ADCY10, GRIK2, NDUFAF5, FAM204A, LOC100130741, GPR50, SH3BGRL3, NFIX, CHRD, CTAGE11P, ZP2, LMX1B, PPIP5K1, PRPS1L1, TAAR2, TNFSF14, IQSEC3, MFSD6, MC3R,
LOC100093698, SLC38A7, ALLC, SHH, PARP3, KLHL35, OTOF, H2BC3, GBX1, GABRQ, ZCCHC4, PDE12, MYO7B, GAS8-AS1, MAGEA8, OSBPL7, MAGEC2, SACK1E, WNT6, SIK2, HCN4, ACOX3, CHPF2, OMP, MYCNOS,
ACTB, BPNT1, NOL10, CNOT4, KCNA10, SPAG11A, MEAK7, NR6A1, ZNF41, CDK20, IDUA, IZUMO4, PKDREJ, EEF1A2, GAK, PRDM16, SLC25A17, CPLANE1, LINC01565, MTNR1B, BCAT2, ZNF813, TCP11, MYEF2, BBS7,
ECE1, EEA1, PVT1, FOXN3-AS2, SNTG2, FCGR1A, PTPN6, ZZEF1, BMP10, RPL29, TAF1C, RAB8A, NEUROG3, NPY6RP, TSC2, MAP3K13, NPFF, TRIM3, RNF17, ESS2, LOC100130354, FSCN2, PLOD3, PCDHGA9, IQCH,
LINC00588, MMP27, TTC39A, NR2E3, RAD21L1, PYGO1, MAGEB3, SLC6A2, CAPN11, TP73, C22orf31, TP53AIP1, GFRA3, MSH3, LINC00472, FLJ20712, KLHL1, CYLC2, HES2, FLJ13224, NPY2R, GRM6, BLZF1, GUCY2F, SLC25A30,
USP53, BTN2A3P, MIP, TOR1AIP1, AQP6, ZNF79, AANAT, SLC49A3, NPBWR2, CYP11A1, PLEKHA8P1, PRKN, SGCD, GPR173, POM121L2, MAN1A2, GK2, PLEKHA6, RAB40AL, SEMA3D, HEXA-AS1, TMLHE, FFAR3, AVPR1A, AGFG2,
GNAT2, H2AC15, PIWIL2, PARP11, PDHA2, LOC220077, GRIN2B, GSTK1, OR7A17, CRHR2, SLC45A2, MOS, SMG7-AS1, PGK2, PSME2, SSX5, CHRNA10, CCDC134, ICA1, FSTL4, VPS9D1, MROH7, MED8, OR11A1, IGF2R,
LCOR, SBSPON, APEX2, SLC38A12, XYLB, LHCGR, CSN1S1, A4GNT, TIGD6, LOC400084, KRT18, OR12D3, LDLR, C2orf42, STOML1, RNF6, OR10H2, USP29, SEC14L3, TCL6, ZNF324, KCNMB3, DHRS12, TAS2R3, TXNRD2

Down-regulated or lower (300):
C3orf36, TNPO2, TMEM94, CDH8, HCFC1, KIFBP, CERNA1, EEF2, HIC2, GCFC2, TMED10, USH2A, SLC33A1, GNAO1, FLT4, PRKAR1B, RPL4, ZNF286A, IFNA6, DLX4, SPINT3, CDC5L, IFNA16, PBOV1, ENTPD2,
CCDC47, UTF1, MACROH2A2, AFG2B, WNT10B, AGO4, LDB3, DYRK1A, UTP18, PRRC2C, CFAP70, R3HDM1, SMAD9, SOX5, OR12D2, STARD8, RPL30, RPS3A, RUNX2, CEP97, SLC35B1, AIF1, HECW1, LRTM1, TFAP4,
IGHG1, CCN4, CCZ1, ERC2-IT1, PRDM14, MORC3, KERA, RTEL1, MAP2K7, ZFYVE9, FLT1, MYT1L, HRH4, ZNF204P, HS3ST3B1, MIR600HG, AMBN, PLEKHG3, LRRC75B, SCN2B, GTPBP1, DLGAP2, ZNF287, CACNA1I, ATP5PF,
SNRNP200, KIAA0408, HNRNPA3P1, PWAR5, ERAL1, RPL5, PPIA, RANBP2, PSMC5, DRICH1, MARS1, RIF1, PHF24, GPR12, CNP, ZFR2, TESPA1, PRKACG, ADRB3, ADARB1, SGCA, VWA7, ATG13, ZNF135, MOG,
RCAN3, SGTA, NT5M, ADH6, RTCB, MEPE, ZNF235, CCDC57, SIRT3, HAUS5, C22orf46P, BLTP3B, KCNAB3, NME1, HOXD13, IFNA21, TMC7, GK3, SDC1, YWHAH-AS1, UTY, RBBP4, PIK3R2, CFAP46, ZNF550,
ZIC4, CDC14A, MAML3, FGFR2, MSL3, LOC100130331, BPY2, MIA2, MOBP, GP6, TMEM156, CAMK2A, SPIN2A, ANP32A, FBXO11, CPLX2, BAIAP3, FRMPD4, RPS4X, LIM2, HNRNPR, PCDH7, PTGER1, DUSP9, LOC730227,
ZNF362, DOCK5, LOC100131510, SCN8A, PREX2, CNGB1, LILRA6, GJB4, DIO3, NIN, SRF, ZNF667, PBRM1, GGA3, CANX, TMEM59L, NAG18, SAA3P, RPL35, XRCC1, ANGEL1, EFNB3, MASP1, PAXBP1, PPP1CC,
ROBO3, GPATCH4, SRCAP, MRPS18B, KCNJ1, ABT1, PRKY, ATXN2L, SLC19A4P, MTOR, ZNF154, DCAF1, ABCC9, GRM7, TLR8, PBX2, PRKG1, GRM3, LOC100294145, SIRPB1, SPTBN4, PDE4D, USP2, PPP1R8, IFITM3,
RBP3, P2RY1, COLQ, ZNF391, USP22, DLG4, CSF1R, PTPRO, TMEM144, KLF8, GPR21, BRD7, POU6F2, KCNV1, MYOG, B3GALT1, CENPO, PGAM1, NPHP1, CELF3, NOS1, TMEM39B, SCAND2P, OR2J2, HMGB1,
HNRNPA1, DECR1, COX11, ZNF197, ZNF384, ABCD2, MTIF2, NUDT7, CLSPN, BTC, CCDC71, YIF1B, CDK13, PDE6B, SSTR2, NYX, MS4A2, SMAD4, LRRC59, HOXA2, PPIG, PRY, KIAA1614, ACVR1B, ALKBH4,
ZMYM4, LRAT, PARP1, ADGRL1, NDUFB8, MCF2, ID2B, OR3A1, RREB1, GAD2, MASP2, ZSCAN12, MMP14, RBMY2FP, H1-6, MAP2K5, CCDC30, GPR162, BRME1, DNAH6, PPARD, PAPOLG, SCAI, VCPIP1, BCL7A,
PRMT8, DCLK2, LMAN1L, NRL, HRK, GRIN2A, CLDN6, HSPA9, AOC2, NEUROD6, MAPK9, ASIC2, ALDOA, USP49, ZNF215, ATAD5, ATP6V1G2, CCDC33, ANP32CP, ZSCAN5A, KHDRBS1, UBA52, FNDC8, ANAPC1, TBX6

Set: MAP4K4 knockdown 96h MCF7
